Organism: Homo sapiens
Source: Enrichr library HDSigDB Human 2021
Set type: gene signatures collected for Huntington's disease research
Resource: https://www.hdinhd.org/

Genes (1517):
CDH19, SALL1, SHC2, ECHDC1, CNTN1, ADGRB2, KCNK6, HADHB, SASH1, AGPAT5, TRHDE, EML6, RPS2, SLC16A10, IGSF6, RPL30, RIDA, TCIRG1, SOX8, SREK1, STXBP6, RORB, SKAP2, SRPK3, AFAP1L2,
CNKSR1, TIFAB, GRB10, DMRTA1, GASK1A, LY6E, XAF1, LY86, DIS3, UGT1A10, FAM20A, DENND1B, TMC7, RAB32, ASPA, SLC7A2, WDFY2, TMOD3, CDKL2, SERINC5, BNIP3L, SLC2A4, SLCO2B1, PHGDH, ARHGDIG,
TBPL1, NUDT18, CLASP2, NBL1, MAST3, OLFML3, ARHGEF4, SH3BP2, CTSZ, PRR5L, GLTP, RAPGEF3, XPR1, OXSR1, HMGN2, ADSS1, ALDH1A1, SPATA31F1, CWC22, DCC, ZNF267, ADAM10, FTH1, PYCARD, ACER2,
FCGR1BP, ADAP2, NTSR2, CCL2, TMEM125, TNFRSF12A, ZFP3, GSTM3, ZNF326, HMBOX1, TBC1D5, SIAE, CLCN5, RXRA, PHYKPL, SERPINB9, PRC1, PROX1, MCM6, GPC5, DYNC1LI2, CCL3L1, RPS6KL1, PRRC2C, AK4P3,
CLDN11, HFM1, DDX12P, NFE2L2, SYCE2, ERBIN, METAP1D, B3GALT5, ZNF704, SREBF1, G2E3, RGS4, MAPK7, LNX2, EYA4, CRIPTO3, OLIG1, ANO4, CDK19, CNTN2, SPATA13, FAM184A, TREM2, PRR35, COMP,
KLF15, C1QA, HEG1, TUT4, TGFA, NEU2, CPM, TGFBRAP1, PAQR6, NAPRT, MTM1, HEPH, NSUN4, CCL25, AQP4, LAPTM4A, PANTR1, PROS1, ZHX2, TGFBR1, GKAP1, RAB31, CD37, MCF2, SLC7A11,
CDKN1A, USP11, BRD10, TRIB3, LGALS9C, IL16, INPP4B, TTYH1, DAAM1, TULP4, PIP4K2A, TRDMT1, DUSP3, COL17A1, SRBD1, PRKAA1, GALNT15, ARMCX5-GPRASP2, NCF1B, NKAIN3, GAL3ST1, HADH, PDLIM1, PRCD, PAPSS2,
ANGPT1, TEDDM2P, ELMO3, SMG1, SP140L, C1QL3, DUSP16, NEAT1, PAQR8, ADAMTS18, ECM2, CCDC73, CMTM5, ZBTB21, LANCL3, S100A1, SLC38A1, AGT, SLC4A1, SYN3, LHFPL3, HIBADH, ZWINT, TESC, CLU,
RPS4X, QPCT, GLUL, PARD3, LIMCH1, MMD2, EDN3, SPACDR, KLF9, PHF3, CREB5, GNG11, DUSP11, SCX, RASAL3, CACNA1C, BMPER, EBF3, SH2D3C, SLC30A1, PEX5L, BDH2, DCTD, HIRIP3, EGFLAM,
BTG2, ARFIP1, MXRA7, UCP3, RSAD2, SLC6A11, GAPVD1, AGPAT4, FAM135A, ELAVL2, IGSF11, PRODH, CPNE6, CCL3L3, SLC25A15, CAV2, FOLH1, GJA1, CP, MMP12, MYO1F, PLLP, PLIN3, PHKG1, PCDH10,
FMO2, CTSO, TLR1, TIGD2, SASH3, ACSL3, SLC4A10, EPS8, CEP95, ANTXR1, IGSF21, PTTG1, ACSS1, CX3CR1, CCL18, LRCH3, XKR4, PDLIM2, RPS27, STRCP1, PRRG1, LPAR5, ATP1A2, CDC73, APLN,
HEXA, CLIC1, KIAA1549, DOK1, ARRDC3, STK38, ATF3, COLEC10, MAP7, SULF2, MYLIP, TNFRSF11B, ARID5B, TNFSF13B, INTS10, NR3C1, UGT1A6, IGSF9B, SPP1, IGHM, UTRN, ARSG, CHIA, ITPRID2, CCNI,
URB1, CD300LF, MPPED1, H3-3A, RGMA, GCNT2, MTURN, CRIPTO, DHX32, CACNA1E, TLE4, PPP2R1B, HCLS1, TP53BP2, USP36, PRPSAP2, MYOC, INPP5D, ACAP2, CARNS1, GALNS, PLPPR1, NEO1, TMED7, OLIG2,
LIFR, KLF6, RASGRP3, ZNF35, USP22, MAN2B1, OPHN1, ATAD2B, SORCS1, CBS, MGA, NSUN3, NEBL, GLI3, ZDHHC22, CEP295, CELA1, THBS2, SYK, KIAA1210, EPB41L2, CDON, CERS2, MLLT10, ARRDC2,
PIK3R3, RNF20, ZBTB44, LHFPL6, SUGCT, SLC25A33, BID, IGSF10, FILIP1, PHLPP1, SEMA3A, UGT1A8, SLC30A7, MARCHF8, APOD, HACD2, FZD3, PTGR2, ZBTB20, CCDC13, ITIH5, BCAS1, CEROX1, DDX5, PAK3,
ADRA2A, CYBA, HLA-DRB4, PCBP3, RPS18, JUND, RDX, ELP4, GNG4, SLC17A8, ICE1, CMTM3, SLC35D2, RPS7, PYCR1, ZNF184, FCGR2A, UNC93B1, SLC6A5, ZNF274, CABIN1, HUS1, MAP3K8, MAP3K20, SLC41A1,
OPLAH, OXR1, B4GALT1, RGS16, HMGCS2, MSN, CHCHD7, TMEM254, CD44, GAB1, SPARCL1, COL6A4P2, LEFTY2, HLA-DRB5, PTPDC1, AFF4, CXXC4, GLRA2, RYR2, MARCHF1, PTAFR, CD72, NLRX1, CYP4F12, LYSMD3,
ANGPTL4, OTUD1, WNK1, XRN2, CAGE1, P3H3, TENM2, PHF6, EPRS1, KRT26, PIK3CG, TMEM132B, SNTG1, MMP24, KCTD18, PKNOX1, TNFSF12, CHRM2, MGAT4A, HAPLN1, IL13RA2, STXBP3, GGT5, RIF1, ATOH7,
VSIR, ITGAX, DECR1, TJP1, OSMR, IRF8, SEZ6, LYRM7, NSMCE3, HMOX1, CEP85L, PRR18, EMILIN2, SUCLG2, WWC1, NAT8, HRK, GSTK1, CASTOR1, POT1, MEX3B, CD109, TRPV3, BMF, RNF141,
ENAH, BGN, EVI2A, INF2, RAB30, ALOXE3, TGM7, ANKRD45, TFAM, TOX2, PYGM, OPCML, C4B, BCL2A1, TMEM87B, C1QC, ALG10B, MAPK4, GLIPR1, BEX1, TCEAL9, RELN, MTBP, FCGR2B, PEG3,
BASP1, TXNDC5, AP4B1, PDE8A, CA4, DHTKD1, TOR3A, GCFC2, RHOH, LHFPL2, CD81, GTF2A1, TTYH2, FGD5, BHLHA9, TNFRSF1A, USP54, LAPTM5, SFPQ, BMP2K, ARHGEF2, WNT2B, ECI2, ZHX3, CCDC169,
TNNI1, AFDN, INTS7, SRSF6, SIDT1, HSD3B7, SFMBT1, NR2C2, ADGRG1, DUSP8, ELL3, GJB6, POLR3F, EGR2, ANG, MYRF, CPXM2, ATM, NTNG2, PYGB, DDX11, TAOK3, DDX17, LAT2, LNPEP,
HYDIN, NKAIN1, ICOSLG, ABCA8, LSP1, PIAS1, GPR155, NRIP1, PITPNC1, IRF5, CYP4X1, MYT1, CNR2, NUP155, SELENBP1, C3, STK32A, RELL1, CDK18, RRM2B, PTPRC, GABRA3, ZNF841, MAG, SMPD2,
CD52, ZP3, OR10AD1, CD180, DRP2, POLR2A, BRD8, CLK4, NFKBIA, PAMR1, LAMC2, PIK3R5, TMEM278, LXN, MAP3K6, IGF2R, AK4, CCL4, TET2, LBR, PLP1, C4B_2, UBN2, PNMA2, RARRES1,
EIF3J, WASF2, ADK, ANKRD50, EIF2AK3, CNPY2, SCN11A, COCH, NHLRC4, ITGB4, SRRM1, SEMA5A, RWDD3, S1PR3, RPS6, FGF2, SLK, PLEKHH1, SIPA1L1, GSTP1, NRROS, MMP23B, TLR7, NXPH1, GABPB2,
PRSS35, AIM2, NAT8B, PTP4A1, NCF1, CASQ1, HNMT, USP37, FCGR1A, HK3, GLCCI1, XRN1, AGTR2, TRMT2A, GPR55, KCNA1, MN1, HAUS2, EDIL3, COX6A2, CST3, PARVB, HLA-DRB3, HVCN1, NPAS3,
FERMT3, DMRTC1B, PIGP, XKR6, RBAK, SH3PXD2B, HECW2, ULK3, TTC39C, ARC, NFIA, ADCY8, CD9, ENPP6, MALAT1, AQP11, PBRM1, MICOS10-NBL1, GLUD1, MIAT, GDPD2, CDK5RAP2, FAT2, RNF39, ARID5A,
FAM76A, RHOQ, GPR17, SDC4, SLC17A6, UBTF, FBXW11, SORBS1, CEBPG, FCHO2, CD38, SIGLEC6, ATOH8, PID1, ECEL1, ABHD18, SERTM1, BRCA2, ITGAM, PFKFB2, ZSWIM6, NTF3, HPS1, NCAN, IFIT1B,
NCF4, POLR3E, GAS5, ARHGEF28, RPE65, FTX, DOCK10, CYP7B1, TMEM245, SULT1A4, SNX9, CREM, MCL1, PLAAT3, CD68, USP53, MYL9, RIN2, MIF4GD, DDO, DNAJB5, GSS, NFAM1, TMA16, IGSF1,
SDK1, RNASE4, HROB, KANTR, NUCKS1, MAL, DDB2, MOG, MDC1, REC8, TMEM106A, MAML2, ZSCAN12, RAB2B, RUFY3, CHPT1, SRP19, FUS, SLITRK3, NOSTRIN, CTSD, RASL12, KCNK9, CYP4F3, MAPK6,
SLC16A5, SULF1, ZNF446, ADCYAP1, FSTL5, FCGR2C, KLF13, ALG6, EVA1A, NOL3, TXNIP, RLBP1, GUCY1A1, ARID4B, VSIG2, CXCL14, ITGB2, SETD5, SLAIN2, KLHDC7B, IQGAP2, MOBP, CCDC71L, SGK1, C3AR1,
NPC1, SECISBP2L, BBX, RFTN1, SLC25A52, TMEFF1, VASH2, NTRK2, ASXL3, PLCB1, NGEF, SOAT1, ZSCAN29, GRM5, BIN2, ACCS, ANKRD44, TMCC3, HIF1A, ASB10, ALDH1L1, COLGALT2, IFIT2, RGS17, SELPLG,
PHYHD1, NET1, SMCO3, BTBD18, DZIP3, CD84, OPALIN, LCP1, DUBR, RYR3, ACE2, CSF3R, NEUROD6, WIPF1, QSER1, ZNF703, N4BP2L2, PGAP6, SAMD9L, SPON1, JARID2, PPP2R5B, ACSL5, NYX, PIK3R1,
ABCA9, SLC38A3, BMP1, TPRKB, PYHIN1, FBLIM1, TMED7-TICAM2, P2RY13, CTXN2, PPIP5K2, EFNB3, TYRO3, ARSB, RGS20, TNFAIP6, PLXND1, CCDC163, ACADS, PHYH, TRPS1, LIMD2, ACTN2, NUAK1, NFYB, GPR137C,
AMOTL2, SYPL1, MT1X, LIX1, CYP4F11, CPS1, CRYBG3, CCDC3, MSANTD3-TMEFF1, CPXM1, BEX2, LRRTM1, PHIP, FKBP15, CHMP1B, NDST4, EBF1, CD33, GPT2, BMPR1B, ALS2CL, TEAD1, OGA, CD300C, RGS1,
DNAAF9, TMEM52, FXYD1, TMEM81, PLA2G15, DNAJC1, H3-5, NRG1, C1D, SPATA31F3, ABCA1, FCER1G, MEGF6, PLAT, NDRG1, KLF11, RHOG, ST6GAL2, BDKRB2, THEM4, FZD9, HHIPL1, F3, CLEC7A, CTSE,
SULT1A2, HNRNPH3, KCNS3, KLHL6, ALDH6A1, PDE4B, L1CAM, ABTB2, PLSCR1, EDNRB, PHACTR4, TRIM32, TNFRSF1B, ITGB3, SLC30A10, CD48, CYFIP1, SSTR3, CERCAM, AHCY, KRT28, FGFR1, PGM5, EPAS1, ARHGAP25,
MAMDC2, MYSM1, FBXO7, NUP205, TLR9, ENTPD2, VWA7, RTL5, NDE1, BRPF3, GPR22, ETNPPL, TMPO, PGF, NR2C1, KCNQ1OT1, WSB1, CNTFR, IL23A, RAPGEF2, CPD, IKZF1, CACNG4, CNTN4, METAP2,
ATP11A, FGF10, MNDA, DNAI2, PIGA, TEX14, LRRN1, STING1, PEX2, JAM3, HTR1F, HEXB, CTNNA1, MEIS2, CCDC122, FOLH1B, SHISA4, VEZF1, COBLL1, BFSP2, RHOB, AMN1, ALG10, UTP14C, FAM240B,
ITGB5, CEMIP, SRD5A1, AXL, MGAT4C, IP6K3, NALCN, TNFSF12-TNFSF13, UCMA, IFT81, SULT1A3, DIO2, MARCKS, LGALS9B, CADM1, CEBPA, NCF1C, DPH6, CSF2RB, SLC4A8, CCND1, THOC2, ATL3, PRKAR1B, PADI2,
OLFML2B, CCL23, GPAM, MEX3A, RC3H1, WDR43, PRPF40A, GPR83, UCHL1, LGALS9, ZBTB10, TMBIM1, NAE1, SEMA6D, GUSB, PLCL1, ACOT1, COL6A4P1, HS3ST2, TSC22D3, TNRC6B, HSD17B11, CARMIL1, USP48, NCF2,
VXN, GNL3L, KAT6B, TMSB4X, SGMS1-AS1, ABCC3, SMIM3, UVSSA, CUX1, FBN2, LUC7L2, DPYSL3, YTHDF3, GIT2, PARVG, LGALS3, CD300LD, MAT2A, PLEKHG1, ITPR2, ATP1B2, ZC3HAV1L, RYK, NIPBL, NUSAP1,
PLEK, MLC1, CAPN2, STAB1, DYNLT1, EHD4, SDC1, ENPP4, CREBBP, CRYAB, KDM3A, PDCD1, DYRK1A, EYA1, GPRASP1, GPR88, N4BP1, LY9, GLUD2, RFX3, IFIT3, PICALM, HGF, PDE1B, MAP10,
CCL15, DUS2, C4A, SYDE2, BCAR3, LDB3, TERB1, PPP1R26, MCMDC2, SLC25A18, CXCL10, RAB39A, KIAA0930, TMEM229A, CSF1, MAP3K2, CNOT6L, PSAT1, DENND2B, PHACTR3, ARNT2, PM20D1, CSRNP3, SLAMF9, IFIT1,
KCNN2, TP53INP1, CD14, KCNA2, DMRTC1, GOLPH3L, DCHS1, HOOK1, HIVEP3, KLF7, HRH1, OSGIN2, SMC5, XDH, ZMAT1, UTP14A, FAM177A1, CYP2J2, IRX2, MBOAT2, INSR, NCKAP1L, STAM2, ENDOD1, HJURP,
AKAP13, ZNF383, MDM4, MLXIPL, MS4A6A, CNP, GPR34, BCL2L11, PTTG2, SNHG18, OVGP1, ZFAS1, VANGL2, ZFP92, SYTL2, YOD1, SPATA31F2P, NUF2, ACOT2, SLC15A3, DENND1C, MED13, RTN3, NCAM1, PLD4,
SEC14L5, HPGDS, TEKT5, SON, RPL3, MANBA, SMIM30, MAGI3, RPL29, B3GNT7, STN1, CADPS, SULT1A1, ADAM1A, FAM234A, EPHX2, NBEAL1, GALR1, MRC1, PDE1C, ITGA4, SLC39A12, FYB1, SNTG2, ZMAT4,
MYO1E, PLD2, EFEMP1, KPNA2, EIF2AK2, MRPL1, APOE, HIF3A, SYNPR, CD63, EPHB1, BSDC1, ITGB8, TMEM100, KLF12, BRCA1, ETNK2, TIFA, GABRB1, NMI, SOCS4, ACADL, DDX60, ACAN, TENT2,
HLA-DRB1, KLK6, SNTA1, RUFY2, STK32C, RCSD1, RPL34, TMC6, CRYZL2P, KCNB2, EPSTI1, TIMP3, MYO6, MIGA1, SERPINB1, LEFTY1, SRSF2, SRA1, CERS4, PIK3C2A, ZNF334, PAPPA, PTPN6, ANKRD10, ZNF469,
OMG, TMEM179, NKAIN2, VCL, ZFHX3, GPRIN3, DERL3, IL33, ACSM5, LITAF, SNTB2, RND2, CCL8, PRKDC, MILR1, SLC25A51, AGBL2, MUSTN1, DBT, CLIC4, DDX11L8, C1QB, SLC1A2, AHNAK, B2M,
TBR1, NAIP, GCNT4, SEMA4D, CST7, CTSS, SHTN1, ZFP36, PTTG3P, TLR3, MPEG1, PTPRT, CASP3, FIBIN, CSMD3, CTNND1, FAM163B, GREM2, RAPGEF6, SFXN5, SP140, IDS, CCL4L1, CYP20A1, PLA2G7,
CKLF, ITPKB, IGF1, ITM2C, U2SURP, DENND5B, KMT2C, POFUT1, OLFM4, VSIG10L, NEURL3, FECH, ANLN, TF, CCDC120, PYROXD2, MCCC2, DACT1, DDIT3, ATPAF1, MAFB, MS4A6E, UGT1A9, TICAM1, IFIH1,
MAPK12, ZCCHC24, ERBB4, OPRD1, LPL, ITGAD, SOX2-OT, UGT1A7, HOMER2, ABAT, SERPINF1, TRPM7, TRIM34, RAP2B, ARVCF, TMEM119, ERMN, ABCG2, CD24, SIRT1, CNR1, ABRAXAS1, DTX4, LYZ, CTNNAL1,
AK3, AKR1B10, TWSG1, SPART, KY, ATP8B2, CSF1R, MPP2, ADGRL4, MAP4K4, ATP13A4, AMMECR1L, TMEM63A, FOXO1, PTER, SUSD2, ATP11B, GFAP, REV3L, CCL4L2, BBC3, CNTN5, PROKR2, MIMS1, SYNJ1,
TCF4, COL16A1, APOBEC2, ASRGL1, ABHD4, AP1S2, QKI, LGI3, KCNN3, DEFB136, CDC40, DOCK2, ADAMTS9, NCOA4, TMOD1, ADGRE1, NREP, GPRASP2, PLCD4, TRIM36, MT2A, FRMD4B, ZNF365, BLNK, IL11RA,
KCNQ3, CAPN3, HAVCR2, SGK2, BUB1B, ADCYAP1R1, HELQ, PRKCE, SLC11A1, NKX2-8, TMIE, MMP19, SLC39A6, SCRN3, VAV1, LAG3, OLFML1, RYBP, FNBP1L, DPYSL2, PLAU, SLC41A2, CTXN3, STRADA, ZNF329,
ACSL6, GADD45B, MSLNL, HS3ST4, THNSL2, SOX6, HEXD, EFHD1, TBP, SAMD12, PLEKHB1, RGS6, CD53, EMP2, CYTH4, EXOC3L4, KCNB1, SYT11, UBE2D1, MICALL1, TMEM178A, CERKL, FARP1, SMURF2, SERPINE2,
PPP2R3A, PANX1, MDGA1, MCCC1, DOCK8, TTC38, PNPLA2, GPR37, CYBRD1, LPP, ARHGAP45, HSPA2, GCA, NTNG1, MDK, EFTUD2, PPP1CC, CYP4F2, NPAT, CEP170, HADHA, NEB, ZCCHC7, OASL2P, SLC4A4,
CDH10, JUN, IRF2BP2, GRN, SLC44A5, SSH2, MAOB, ISOC1, ADHFE1, TMEM243, SNED1, LPO, SNAPIN, ZMIZ1, PRDX6, IVD, UNC5B, ANKS1A, CCL3, CD22, GPD2, PIK3AP1, IL10RA, STRC, ARHGAP30,
CD86, QDPR, AIF1, ASAP3, RCBTB1, GIPC2, NLRC5, ZDHHC20, CIDEB, DMP1, CNMD, VRK1, CARHSP1, NCAPD3, AFAP1, SCARB2, DDC, FCRL2, MBP, FBXO4, SETBP1, TYROBP, SLC7A5, VTN, BCHE,
APBB1IP, ADAMTS20, LRRC4C, ASPG, P2RY12, SMIM38, PDGFD, AKR1B15, EHD3, EPHB2, ZNF836, SELENOP, FAM228B, KDM5A, SAMSN1, NRBP2, FLNC

Gene list: Genes Down-Regulated In Cerebellum Of WT Mice Compared To Atxn1[82Q] KI Mice GSE114815
Study: GSE114815
